Set: Glafenine
Species: Homo sapiens
Database: Enrichr library LINCS L1000 Chem Pert Consensus Sigs
Set type: genes differentially expressed after treatment with a drug or compound
Resource: https://maayanlab.cloud/sigcom-lincs/#/Download

Up-regulated or higher (248):
PFKM, PLTP, CXCL12, HSPA14, PIP5K1B, AQP3, LAMP3, ZEB1, SLC2A10, SCGB2A2, TSPAN13, CASP10, ARHGEF6, OAT, DIO2, IFT57, NR3C2, GAREM1, PRKCQ, NRCAM, MCL1, TSPAN1, SORL1, SH2B3, CXCL1,
ARHGEF40, FGFR3, ASRGL1, UBE2M, CXCL14, SLC2A4RG, BNIP3, MBD2, E2F2, CHSY1, CSTA, CALML3, SIK1, TPPP3, ITGA4, CETN2, PGAM1, MYCN, EIF1AX, PTX3, PNMA8A, CYP4B1, TUBA4A, CYB5R1, XK,
ANP32E, KLF10, MMP3, ECI2, CD74, MNAT1, NEBL, LAPTM4B, CFD, PLPP3, CSGALNACT1, SPINK2, DCAF10, KRAS, TMEM106B, ALDH4A1, B4GALT5, TCF12, SHC1, CLCA2, NFATC4, UCHL1, LMO2, POLE2, RGCC,
DCPH1, POU4F1, TPSB2, PTGER4, MSH2, OGFOD3, JCHAIN, TCN1, CCND1, MT1X, TBX3, CYTIP, DLD, CREB1, HAT1, NFATC3, FABP5, CDC42EP3, FABP4, TFPI, GPI, CLCN3, CXCL6, FBLN5, AK4,
PTHLH, SORD, STAT1, CSE1L, CDS1, CAVIN1, LEPR, KAT2B, NME7, PUF60, FKBP11, SCRIB, PBK, TSPAN12, PRKD3, DCLRE1C, HSDL2, PNKP, FNDC3B, BZW1, ARPC1B, CENPU, DAXX, PPOX, ST6GALNAC2,
PTGER2, LYZ, IFT122, NUDT4, CDH2, PTP4A1, SMC1A, IFIT1, TOX, HSBP1, GALNT6, SHLD2, FABP7, SERPINE2, PDE8A, CFH, SUPV3L1, PI3, GNA15, TAL1, PDZD8, PDE2A, ATP6V0E2, ALDH1A1, AKR1C3,
NETO2, S100A9, CTSC, KATNB1, NUP37, NPTX2, BHLHE41, PFKFB3, CXCL3, ARFGEF2, TXNDC9, PRPF4, PFKL, SOBP, NEMP1, BBOF1, SLC47A1, NT5E, CALM3, ADD3, LTF, UBE2E3, CPA3, CRABP2, CEBPA,
SPAG6, CDK17, PODXL, LRIG1, ITGA6, MGLL, AMMECR1, CH25H, HLTF, SOSTDC1, RHOBTB1, SPRR1B, KRT6A, RBP1, SIGMAR1, PNMA1, BMI1, S100A7, PRTN3, CYP1B1, PROM1, SLC15A2, TNFSF10, AFG2B, SERPINB3,
SGK1, S1PR1, ROBO1, ING2, DDHD2, GNAQ, MDFIC, MARCKS, KDM3A, EDN3, DUOX2, DSG3, GGH, DPY19L4, MYB, GMNN, MECOM, PCOLCE2, GCLM, ID1, RNF138, SLC39A8, ELANE, IFI44, VBP1,
EFNB2, QDPR, AREG, DENND1B, DDX60, IFI27, CBFB, TRIM14, DACH1, TSPYL5, HK2, UBA2, HERC5, MAD2L1, TMT1A, MSN, SDCBP, PEX3, STK17A, AMDHD2, TM7SF3, GALC, IARS2

Down-regulated or lower (243):
GPRC5B, IRS2, PCP4, ASS1, PAK1, GPNMB, TPM2, MICAL2, TMSB15A, DDX3Y, PAX8, RAB13, COL6A1, KCNS3, PHLDA2, CRYAB, GAB2, TMEM158, UXT, NXN, SUN2, IGBP1, ACTA2, FCMR, IDH3B,
RPS4Y1, NUMA1, CGA, MYLK, KCNMB1, UBB, USP9Y, HHIPL2, TIMP1, EPS8, ALDH1A3, PMP22, IFITM3, TIMP3, RPS27L, PARVA, DHDDS, CALCA, TNFRSF11B, SERPINF1, CTSH, NPY, FAM193B, LGALS3BP, TJAP1,
CST3, AKR1A1, ZNF91, PIEZO2, RHBDF1, CADM1, RPL26, APOC1, LDOC1, COX7C, TGFB1I1, IFITM2, ECHDC2, CD37, HAUS2, TBC1D8, RPS17, TGFB3, SCD5, AMIGO2, LITAF, MOK, KRT18, AGR2, ELF5,
MYH11, MMP9, SSX1, SMCO4, KRT7, ZNF611, CITED2, PTGIS, HPGD, CDKN2A, CD8A, ZFPM2, PLN, TAGLN, MAPKAPK2, CYB5R2, CPE, CD40, PPFIBP2, PTN, NID2, DKK1, GCNT3, GSDME, COL6A3,
LRRC37A3, KDM5D, MYO7A, ACTB, RAB25, NVL, MMP7, NR1H3, SLCO4A1, SLC19A2, SPINK1, IL18, NDP, CCN1, ADAMDEC1, NUPR1, LGALS2, FOXO1, PCNA, OPHN1, LARGE1, AP1S2, MGP, CCNB1IP1, CD55,
RBM5, CHI3L1, CCL4, KCNJ2, SPP1, MMP11, APOBEC3B, HSPA1A, SRSF5, PRKCH, LHFPL2, PGGHG, STAC, HSPA8, ACACA, TNFAIP2, HNRNPH1, SCNN1A, DCN, PLK2, AOPEP, YBX3, SERPINA1, CTSZ, PSD3,
CDK7, ARHGEF10L, SLAMF8, PDLIM3, ZNF665, EEF1AKMT3, NPIPB3, IL1B, ZBED1, CD14, MEF2C, PDGFC, EIF1AY, ARPP19, KRT8, EGF, CALCOCO1, SRC, KDELR3, SQSTM1, TBC1D1, FBXW12, ABCC3, EIF3H, KRT19,
GAPDH, AXIN1, FOS, PLXND1, DIP2A, ALOX15B, CHIC2, OGT, VEGFA, LMCD1, THBS2, P3H2, SVEP1, EPYC, TM4SF4, S100P, SOX11, CHAC1, CREB3L2, ARHGAP29, HOXC6, FGFR2, BST2, MUC5B, ACTG2,
MYO5C, OLFML2A, COBL, KRT23, DNAJB6, CD63, KLHL24, TNFSF4, CNPY3, MME, CHST1, LAT2, ADGRG2, WDR6, ZNF721, CD9, COCH, NPIPA1, MGST2, DCLK1, ERP29, MFGE8, CDK5RAP3, SIRT3, RIN2,
CD200, SLC7A7, PRR11, ATP8B1, DDIT3, RBFOX2, GJA1, MYRF, CHST15, PRSS8, PTGER3, SHTN1, FN1, SLC12A8, PACSIN2, DAPK1, PRKCZ, ZNF160
